Set: Bisoprolol (hemifumarate)_AN3 CA
Species: Homo sapiens
Database: Harmonizome dataset Tahoe Therapeutics Tahoe 100M Perturbation Atlas
Description: Bisoprolol (hemifumarate) perturbation in AN3 CA cell line (Tahoe Therapeutics)
Set type: drug perturbation
Association: gene-drug perturbation associations by differential expression of gene following drug perturbation
Measurement: gene expression by RNA-seq

Increased expression (100):
MT2A, TOP2A, MKI67, RPLP1, FTL, RPL37, RERE, SERPINE1, SS18, TRA2B, HMGA2, EGFR, CD55, STIL, SOS2, YWHAE, PIP5K1A, FTH1, SDK1, RAD21, CEP57, RTN4, NUSAP1, HNRNPA2B1, RBFOX2,
RPL23, AFF1, PHLDA1, FN1, CADM2, GALNT18, DIAPH3, AHNAK, STC1, N4BP2L2, H1-0, KPNA2, PPP2R5C, TTK, COL1A2, CKAP2, NDE1, PHF14, SPARC, ADIPOR2, PRKN, LPP, KIF11, KIF18A, NCOR2,
LUC7L3, DYNC1H1, RPL36, TAS2R14, CENPE, GBE1, ECT2, DST, ATXN1, PRKDC, ST3GAL3, DDIT4, FBXL7, LMTK2, ELP4, TRAPPC9, CLTA, KLF10, KIF18B, RPS17, IFT74, RPL35, MLEC, YWHAZ, BARD1,
SARNP, AGRN, INHBA, RUNX1, TMBIM6, PDIA4, ANKRD11, ARL6IP1, NAMPT, ATN1, ATP13A3, CDCA2, SFPQ, SH3PXD2A, HLA-A, DDX5, TENM3, UBE2V2, DEPDC1B, ARHGAP35, SPRED2, SNX1, BTAF1, ZFP36, BBX

Decreased expression (100):
- VIM (vimentin)
- MEST (mesoderm specific transcript)
- HSP90AB1 (heat shock protein 90 alpha family class B member 1)
- QKI (QKI, KH domain containing RNA binding)
- EEF2 (eukaryotic translation elongation factor 2)
- ZEB1 (zinc finger E-box binding homeobox 1)
- LDHA (lactate dehydrogenase A)
- MED13L (mediator complex subunit 13L)
- IGF2R (insulin like growth factor 2 receptor)
- HSP90AA1 (heat shock protein 90 alpha family class A member 1)
- HMGA1 (high mobility group AT-hook 1)
- SRPK2 (SRSF protein kinase 2)
- AFF4 (ALF transcription elongation factor 4)
- PABPC1 (poly(A) binding protein cytoplasmic 1)
- NFIB (nuclear factor I B)
- MKLN1 (muskelin 1)
- RPL35A (ribosomal protein L35a)
- ANKIB1 (ankyrin repeat and IBR domain containing 1)
- ENO1 (enolase 1)
- GAPDH (glyceraldehyde-3-phosphate dehydrogenase)
- IER3 (immediate early response 3)
- FOXC1 (forkhead box C1)
- JMJD1C (jumonji domain containing 1C)
- PDGFC (platelet derived growth factor C)
- RAB7A (RAB7A, member RAS oncogene family)
- HOXC10 (homeobox C10)
- GOLGA4 (golgin A4)
- PHF3 (PHD finger protein 3)
- FCHSD2 (FCH and double SH3 domains 2)
- ZFP36L1 (ZFP36 like 1 zinc finger CCCH-type)
- ID2 (inhibitor of DNA binding 2)
- RPLP0 (ribosomal protein lateral stalk subunit P0)
- CSDE1 (cold shock domain containing E1)
- MGP (matrix Gla protein)
- HNRNPU (heterogeneous nuclear ribonucleoprotein U)
- MON2 (MON2 regulator of endosome-to-Golgi trafficking)
- HNRNPA1 (heterogeneous nuclear ribonucleoprotein A1)
- BNIP3 (BCL2 interacting protein 3)
- POTEF (POTE ankyrin domain family member F)
- PHIP (PHIP subunit of CUL4-Ring ligase complex)
- RPL7A (ribosomal protein L7a)
- IMMP2L (inner mitochondrial membrane peptidase subunit 2)
- MEOX2 (mesenchyme homeobox 2)
- EIF4A1 (eukaryotic translation initiation factor 4A1)
- IRF2BP2 (interferon regulatory factor 2 binding protein 2)
- SREK1 (splicing regulatory glutamic acid and lysine rich protein 1)
- TRERF1 (transcriptional regulating factor 1)
- MACF1 (microtubule actin crosslinking factor 1)
- RBPJ (recombination signal binding protein for immunoglobulin kappa J region)
- MEIS2 (Meis homeobox 2)
- SENP6 (SUMO specific peptidase 6)
- PTMA (prothymosin alpha)
- ANKRD12 (ankyrin repeat domain 12)
- TBL1XR1 (TBL1X/Y related 1)
- ZMIZ1 (zinc finger MIZ-type containing 1)
- TEAD1 (TEA domain transcription factor 1)
- ARID1B (AT-rich interaction domain 1B)
- SIK3 (SIK family kinase 3)
- EIF1 (eukaryotic translation initiation factor 1)
- EEF1G (eukaryotic translation elongation factor 1 gamma)
- PCM1 (pericentriolar material 1)
- PELI1 (pellino E3 ubiquitin protein ligase 1)
- RSL1D1 (ribosomal L1 domain containing 1)
- TULP4 (TUB like protein 4)
- SMARCA1 (SNF2 related chromatin remodeling ATPase 1)
- EEF1A1 (eukaryotic translation elongation factor 1 alpha 1)
- NBEA (neurobeachin)
- RPS13 (ribosomal protein S13)
- ARFGEF2 (ARF guanine nucleotide exchange factor 2)
- ATP5F1B (ATP synthase F1 subunit beta)
- MDN1 (midasin AAA ATPase 1)
- IGF2 (insulin like growth factor 2)
- PCNX4 (pecanex 4)
- RABGAP1 (RAB GTPase activating protein 1)
- ITGAV (integrin subunit alpha V)
- EPB41L2 (erythrocyte membrane protein band 4.1 like 2)
- B3GALT1 (beta-1,3-galactosyltransferase 1)
- KMT2E (lysine methyltransferase 2E (inactive))
- TCERG1 (transcription elongation regulator 1)
- RHOBTB3 (Rho related BTB domain containing 3)
- RYBP (RING1 and YY1 binding protein)
- UBE2D3 (ubiquitin conjugating enzyme E2 D3)
- SFTPA2 (surfactant protein A2)
- RPS6 (ribosomal protein S6)
- FAM193A (family with sequence similarity 193 member A)
- TPT1 (tumor protein, translationally-controlled 1)
- CABIN1 (calcineurin binding protein 1)
- ARID4B (AT-rich interaction domain 4B)
- KMT2C (lysine methyltransferase 2C)
- SLC6A8 (solute carrier family 6 member 8)
- ANO6 (anoctamin 6)
- NCOA1 (nuclear receptor coactivator 1)
- GMDS (GDP-mannose 4,6-dehydratase)
- ZBTB20 (zinc finger and BTB domain containing 20)
- CECR2 (CECR2 histone acetyl-lysine reader)
- BAZ1B (bromodomain adjacent to zinc finger domain 1B)
- CALD1 (caldesmon 1)
- HIVEP2 (HIVEP zinc finger 2)
- U2SURP (U2 snRNP associated SURP domain containing)
- DIPK2A (divergent protein kinase domain 2A)
